Perturbed factor: PRMT1 (DataSet_03_342)
Organism: Homo sapiens
Source: KnockTF
Method: differential expression after knockdown or knockout of a transcription factor or cofactor; direction is not given

Most changed genes, in the source's order (500):
SPINK1 SCARNA14 RBP4 GBP2 CFH PI3 ALDH3A1 BTG2 TNFRSF10D SLC35D2 UQCRQ DDIT3 H2AZ1 GGCT PXMP2 CP OIP5 SNORA12 NANOS1 TMOD1 PRMT1 ASNS MAP2 BEX4 CCL20
CEBPA PLA1A PRIM1 PHGDH CDKN1C AXL CCL5 GPR37 DCP2 PDIA4 COL21A1 CLEC4E RAB40B CRYM DTL COL6A1 CDH17 SLC40A1 CRYAB ABCA1 TLR1 ANAPC13 DYNLT1 AHCYL2 CENPA
AQP11 TNNC1 ATP6V1E2 HSD11B1 MMP7 THAP10 RHCG C1S RNASEL BUB1B RRM2 CDC6 SPC25 DHFR TINF2 BLM RMND5A TUFT1 CDCA5 AADAC FAM3C TPX2 SLCO2B1 ABCF1 PCDHB5
COPS8 CENPM FGB BEX2 KIF14 RFTN1 H2BC21 GINS2 GLCE ARPP19 PBLD CEP55 CDCA7L H2BC4 FANCD2 NMB SKA1 SLC7A2 IGFBP2 SLC25A43 CTSS CEACAM7 MCM4 IGBP1 CCNG1
BDKRB2 NUF2 KCNH1 TSPAN7 NCAPG TUBE1 DOC2B RHOBTB1 TK1 RNF38 ESCO2 LAMA3 C11orf86 MRRF TTK KIF2C PAPLN LIFR PRKCH MCM6 GBP3 SPATA7 POLR3K LSM10 PCDHB6
H1-2 STC1 HMMR DLGAP5 KRT222 KIF18A PXDN CCNB2 ZWILCH F2RL2 HMGN4 TFPI KIF20A ADRB1 TNFSF9 MND1 CKS1B PKDCC IGFBP6 STIL PCK2 ASS1 EIF4EBP1 PAQR9 MBTPS2
ZWINT SMOC1 ANXA10 PPIF PTBP2 PRC1 GNG2 RNF103 INSIG1 SOCS3 NTS PDGFA LRRC8C TMEM38B CPM OLFM1 CCNB1 PAPSS2 ANKRD29 FBXO5 C11orf96 SHC2 TRIB3 C1R ARL2BP
OXTR PARD6B KIF3B PLCL2 POLE2 CDC20 KIF11 NLK MBOAT1 CARS1 FAM169A DIAPH3 GPRC5C GMPR2 SLC27A2 KIF15 HELLS FGG TRIP13 HSPA1B ARID5B THOC7 TM4SF20 IL6 SESN1
KLHL15 MTHFD2 HERPUD1 DUSP5 SNRNP25 CDK1 FANCI CFD CDCA2 PSMC3IP RAD51AP1 PGM2L1 CPOX KNTC1 LIPH CENPL SNAP25 PLEKHA1 NECTIN3 DNER NDC80 ADORA2B MOXD1 CENPK MNS1
C3 CYP1B1 CPB2 MAP3K1 RNASEH2A MCM7 SUPT16H MYO5C WEE1 HLA-B BUB1 CREG1 SLC2A12 SULF2 TTPAL DTYMK H2AZ2 KLF2 CENPE ANLN UBE2C SPIN1 ORC6 SNORA84 RACGAP1
EIF4EBP2 PAM AGTR1 THAP12 GPATCH4 ATAD2 KRT80 PHF19 SESTD1 PBK ZMAT3 SNHG12 FBXW11 NCAPG2 H1-3 PFKFB4 IGF2R TMEM158 TOX3 ITGB3BP LRIG1 FN1 SCG5 MGAM MRPS11
DPY19L1 FBN2 HAS3 LYST HAUS8 GADD45G FZD5 GBE1 SPAG5 CEP72 MELK RFC4 CLDN2 MKI67 SERPINA3 ANK3 GXYLT1 LPAR6 DNMT1 RNFT2 MCM10 KIF4A RFC3 CELF5 DNAJC9
DEPDC1 CCNA2 UGCG DICER1 RGS2 ABCC5 SH3BGR SMC2 CEBPD CYP2C9 NUP88 KLHL4 UNKL ACVR2B E2F1 PLEKHB2 RAB15 CIT ID2 IL32 RPL27A MAPK6 C6orf58 BRCA1 NCAPD2
CASP4 DMKN NAMPT TNNI3 ATP13A3 FJX1 SORL1 PTCD2 NEB DSN1 NID2 NAP1L5 BMP2 PMP22 COL4A1 INHBE SNHG1 RTKN2 AURKB TOPBP1 LDAF1 TIPIN CORO1C CD47 YPEL5
BIRC5 RTTN HSPB8 EFL1 HDDC3 LHFPL2 MEX3A GLUL PLEKHH2 FUT4 C1orf115 RASGEF1A ATP9A FAT3 SKA3 ZNF467 UACA TSC22D3 GULP1 HOMER1 PGM1 TGFBR3 KRT7 UPK1B ANXA13
SRPRB LONRF1 LCLAT1 ZEB2 MYO19 FOXM1 RASEF CYP3A5 POLA1 VTN BLCAP NUPR1 PRIM2 AK5 USP1 RGS17 DDAH1 CFB IGSF10 MEGF9 FZD7 STOM NFE2L3 TIPE3 H4C3
UBE2W COMMD7 AURKA EPS8 CENPH CDKN3 PIP RFC2 TNFAIP3 TPST1 PAFAH1B1 PCMTD1 TOP2A HBP1 SERPINE2 HABP4 ARMCX3 RPIA ADAMTS9 BCL6 TMEM209 ALCAM CDC45 TMEM79 VEGFC
BAMBI TMC7 DSC3 RALGDS GINS4 SRPX EBI3 ZNF469 TMEM37 GLOD4 PDXK FAM110B CDT1 RALBP1 CXCL5 JARID2 RPA3 PRSS3 SNN GAL FBXL16 ULBP1 TTR ZNF503 MYO6
HJURP STC2 EBF4 CPD GPX3 UHMK1 AKIRIN1 PIF1 PLA2G4C CHAC2 B3GNT5 ADRA1D CXCL1 SHCBP1 NCAPD3 PPM1D S100PBP HDGF MX1 RIT1 KICS2 G0S2 MAMLD1 MEST KIF23
KRT81 FHDC1 GALNT7 EXOSC9 DDX23 RANBP1 GLDC C5orf15 NUP155 TMEM47 LACTB GNPAT CDC16 SLC1A1 CTSF PPP3R1 CDCA3 AMMECR1 NEK2 HOXB8 AREG PLP2 EXOSC8 CENPF CDH1
